# CPC013 VCAP 6H-vorinostat-10.0

Organism: Homo sapiens
Source: Enrichr library LINCS L1000 Chem Pert
Set type: genes differentially expressed after treatment with a drug or compound
Resource: https://clue.io/

Up-regulated or higher (113):
ABCA5, ABCA6, ABCC8, ACKR4, ACRV1, ADD3, AHCYL2, AKAP17A, AKR1C3, ALAS1, ALDH18A1, ALMS1, ANKRA2, ANXA2, AP1G2, AP3S2, APIP, APOE, ARF3, ARHGAP28, ARHGAP29, ARL4C, ASIC2, ATP6V0A2, ATP6V1D,
ATXN2L, AURKA, BABAM2, BBIP1, BEST2, BMP15, C10orf95, C1orf35, C1QA, C1QB, CA12, CA5BP1, CALCRL, CALU, CCDC144A, CCL18, CCNA1, CD1A, CD2BP2, CD44, CDKN2A, CHMP6, COL11A2, COL18A1, CORO1A,
CTBP1, CYP2D6, DAG1, DCLK1, DICER1, DNAH3, DNAH6, DNAJB1, DNASE1L3, DPT, DSG2, DUSP1, DYRK2, EDEM2, EI24, EPB41L1, EPCAM, EPS8L1, ESYT1, ETAA1, GADD45A, GHR, GNAQ, GOLGA1, GSTM1,
HNRNPL, HSPH1, IGFBP2, IGHM, LAMA3, LDHC, LEPR, MAGEB2, MAP3K4, MELK, MFF, MLLT11, MRPL33, MTERF3, NCR3, NFIB, NOTCH1, NOX5, NREP, NUBP2, P4HTM, PACSIN3, PLS1, POGLUT2, PPIL2,
PRKCQ, PTPRC, RETREG2, RIPOR1, SLC25A5, SLC37A4, SPAG7, STK10, STUM, SYNGR3, TMEM97, WASHC3, ZNF586

Down-regulated or lower (72):
ABI2 ACSBG1 ACSL5 ACTR5 ACVR1 ADGRE3 AKT1 ARHGAP25 ARHGAP44 ARID4B ASGR1 ASPN ATP2A3 ATP6V0C ATXN1 B3GALT1 BECN1 BMP6 BRD3OS CAPNS1 CAPZA2 CASP3 CD24 CD81 CHD3
CLN3 COLGALT2 CROCC CTNND1 CYP1A1 CYP2A7P1 DAXX DFFA DMAC2L DNAH17 EID1 FBXO11 FERMT2 GPR137 GPR161 GUF1 HILPDA HR44 HUS1 IFNA14 IGFALS IL17RC IL21R ILRUN KARS1
KLF9 KPNB1 LILRA2 LYRM1 MARS1 METRN MOG MYL9 MYO1F NAV2 NMT1 NOSIP NUP214 OR10J1 P2RY13 PDE4DIP PRDX6 RACK1 RBM48 SHB SMNDC1 TUBB6
